RGS18
Homo sapiens, Harmonizome dataset LINCS L1000 CMAP CRISPR Knockout Consensus Signatures

regulator of G-protein signaling 18. This gene encodes a member of the regulator of G-protein signaling family. This protein is contains a conserved, 120 amino acid motif called the RGS domain. The protein attenuates the signaling activity of G-proteins by binding to activated, GTP-bound G alpha subunits and acting as a GTPase activating protein (GAP), increasing the rate of conversion of the GTP to GDP. This hydrolysis allows the G alpha subunits to bind G beta/gamma subunit heterodimers, forming inactive G-protein heterotrimers, thereby terminating the signal. Alternate transcriptional splice variants of this gene have been observed but have not been thoroughly characterized. [provided by RefSeq, Jul 2008] (NCBI Entrez Gene Database, 64407)

Link: https://ncbi.nlm.nih.gov/gene/64407
Set type: gene perturbation
Association: gene-gene associations by differential expression of gene A following perturbation of gene B
Measurement: gene expression by L1000 assay

Increased expression (249):
XIC CA2 CD40 GNAS CPE SMC1A ENPP2 RGCC PRDX2 SST ARNT2 MECOM FIS1 ANXA3 FABP4 DNAJA3 ID1 PCK1 SELENOP PDZD2 SRSF1 EIF5A MEOX2 ITGA6 SSBP2
UBE2E3 TGFBR2 FGFR2 ACTB DEFB1 MYO1D EIF2S3 CD93 DEPP1 HOXB2 HOXB6 GIMAP4 HHEX PLA2G4A HLA-DRA CDH5 STOM HACD3 SERPINB9 TNFSF10 SCARB2 CLDND1 PEA15 CX3CL1 GIMAP6
EXOC5 PTGIS EMCN JCHAIN SPON1 ID3 ARHGEF3 ADH1B HAPLN1 CYBRD1 BEX4 IGFBP2 ST6GAL1 CAV2 PRMT1 C1QA GARS1 PGAM1 TMEM204 SOX11 RCN2 ARG2 CRABP2 LMO2 VWF
CASP2 ORC1 SLC9D1 ASAP1 ADIRF CXADR CXCL10 LGALS13 TAF9B CEP68 PDE2A TFRC MAGEA4 HLA-DRB1 SLC16A1 CES1 EGR2 COMMD10 LAMP3 XPO7 LDB2 CHN1 ADGRL4 COX7B OLFM4
ALDH18A1 WFDC2 MARCHF7 RGS5 MARCHF5 RPS5 FOXF1 LAPTM4B LYPD1 P2RY14 CANX CCL14 ITIH5 PIGP NIT1 TMEM100 DCTN4 LUM TNS1 GDE1 YIPF6 RNASE1 APEX1 TSPAN6 HYAL1
PDAP1 TESK1 MTUS1 ZNF652 GTF2I CLIC5 ZSCAN31 RTN1 ZFYVE21 FAM3C ETS2 PSAT1 TENT4A CD36 MSX1 TRAM1 CALD1 SDC2 SLC25A6 ENTPD1 FLT1 TAGLN2 HSPA4 GPR171 RPN2
PDE8A HINT1 SC5D STMN2 MRPS28 CNIH1 PEX2 HNMT TCTN3 FNBP1 FOXO1 EDN3 DAZAP2 ACVR1 TGM2 CLIC2 PPA1 YIPF5 CD99 COL4A2 LTB BST2 TMEM230 NDN SLC35A3
CALCRL KDM6A SMAD4 CCNG2 FZD6 CNOT8 SPARCL1 ST13 FGL2 TIE1 PTGER3 FRZB TRIB3 GSTT1 SLC6A14 PLK1 CHN2 BTG3 RHOA ATAD2 TFDP1 RARRES2 SLC26A3 EGLN3 CASP10
GOT1 SIAH2 C7 CXCL13 MAB21L2 EHF PRSS8 CDS1 APOLD1 RDX TSPAN13 CLEC2B CD53 NDFIP1 PON2 A2M NMU NUDT21 UQCRC2 SEPTIN6 NR4A2 UTRN NDUFAB1 ENSA CDA
CHM MPZL2 RPRD1A MPO HSPE1 GCG SCNN1A AHCY HIGD1A PRKRA INSIG2 ADIPOR2 EIF2S2 BANK1 PTK2 GSN ORMDL2 SCAMP1 ARMCX2 HLA-DPA1 TMEM135 FKBP1B ATG5 PLVAP

Decreased expression (249):
RPS4Y1, EIF1AY, KDM5D, DDX3Y, APOD, HS2ST1, S100A8, MMP1, SRPX, HTRA1, CA12, TPSAB1, CXCL5, PTK2B, MLPH, GLDC, IPO13, METRN, TIMM22, TSPAN4, AMIGO2, MFAP3L, CAPN3, CTSD, S100A11,
SERPINF1, MAP7, APOC1, SYNE1, DPYSL2, SERPINE2, NAV3, BIN1, DDAH1, FST, TXLNA, KRT5, LYN, CD9, LTF, IGFBP6, USP9Y, NAV2, DCT, DKFZP586I1420, SOX10, TCN1, NRCAM, SPRY2, PITX3,
CXCL8, PECR, PTP4A2, AEBP1, LAMB1, S100A9, LGR5, MACROD1, PLAAT3, RCAN1, AGR2, HAS2, CRYAB, FTH1, KRT14, QPCT, NOTCH2NLA, HSPA1A, IKBKE, SPATA20, CXCL3, PDE4DIP, NRIP3, TUFT1, TTTY15,
CTPS1, CX3CR1, NID2, TULP4, LBH, RTN3, CKM, GATA3, VEGFA, COCH, GSDME, ENAH, SFRP4, ENO3, ZBTB18, TSPO, SLCO4C1, MEF2C, PMEL, SMYD3, GGT1, SYNM, SCGB2A2, SATB2, PROM1,
NDRG1, SERPINB2, ECM1, BAMBI, GPX2, PTPRD, TYRP1, LCN2, COL6A3, TSLIG3A, FLNC, MYB, MTCL1, IL7R, ALDH8A1, AK1, TNFAIP3, HMOX1, MMP7, TP63, IRX5, DEPTOR, SIK1, ARL4C, MARCKSL1,
KRT15, SMS, EMP3, MYO6, ACTA1, VNN1, MAPKBP1, VAV3, OGFRL1, RGS4, ZIC1, MT1X, TFPI2, SLC2A3, ABHD2, MFHAS1, SFN, PDGFA, COBL, CPSF4, FPR1, SCPEP1, ADCY1, PHF1, BSCL2,
AHSG, CD4, MYO1F, IGFBP4, TMEM158, HSPA2, ADAMTS1, TOB1, TTN, CDKN2A, RND3, CHI3L2, SKIC2, MUC5B, PIP, IER5, PRAME, HTATIP2, SAT1, GADD45A, PABPC4, RAPSN, AMACR, GLYAT, SLC47A1,
CRISP3, DDX6, PLAAT4, SPON2, SPOCK1, BTF3P11, YBX3, CCND3, PCDH9, NPC2, HOXC10, NOTCH1, B3GAT1, ATP2A2, IRS1, MOK, DEGS1, MYBL1, SAFB2, FXR1, PDGFRA, MB, GATAD2A, S100A12, KCNJ15,
SLN, RAI14, ARHGAP22, MICAL2, LAMC1, GGTLC1, PKP1, LTBP1, SCGB2A1, CFP, P3H2, DPEP1, PHLDA2, SIM2, EML3, NPAS2, KCNJ16, BRD2, CDH2, MYL1, EFHD2, CHEK2, IGFBP1, PSMD4, PHYH,
COL1A2, DIRAS3, SNRNP70, MICAL1, AFP, ALDH3A1, NOTCH2, PDLIM5, KRAS, PHGDH, CACNA1D, HBQ1, IRF7, NVL, KIAA0930, HIP1R, GFAP, PRKY, MSL2, CLCN7, PRP4K, RPRD2, RAP2A, CCNA2
